Gene set: CPC006 NOMO1 6H-BRD-K81473043-0.35
Species: Homo sapiens
Database: Enrichr library LINCS L1000 Chem Pert
Set type: genes differentially expressed after treatment with a drug or compound
Resource: https://clue.io/

Up-regulated or higher (122):
- ABHD6 (abhydrolase domain containing 6, acylglycerol lipase)
- ACTL6B (actin like 6B)
- ADAMTS7 (ADAM metallopeptidase with thrombospondin type 1 motif 7)
- AKAP13 (A-kinase anchoring protein 13)
- AKTIP (AKT interacting protein)
- ALG12 (ALG12 alpha-1,6-mannosyltransferase)
- ANGEL2 (angel homolog 2)
- AOX1 (aldehyde oxidase 1)
- APBA1 (amyloid beta precursor protein binding family A member 1)
- ARHGEF16 (Rho guanine nucleotide exchange factor 16)
- ARID4B (AT-rich interaction domain 4B)
- ASS1 (argininosuccinate synthase 1)
- ATF5 (activating transcription factor 5)
- ATN1 (atrophin 1)
- ATP2B3 (ATPase plasma membrane Ca2+ transporting 3)
- BBS9 (Bardet-Biedl syndrome 9)
- BEX4 (brain expressed X-linked 4)
- BSPRY (B-box and SPRY domain containing)
- C1orf35 (chromosome 1 open reading frame 35)
- CA3 (carbonic anhydrase 3)
- CALCRL (calcitonin receptor like receptor)
- CALM1 (calmodulin 1)
- CALU (calumenin)
- CALY (calcyon neuron specific vesicular protein)
- CCR1 (C-C motif chemokine receptor 1)
- CEP76 (centrosomal protein 76)
- COCH (cochlin)
- COIL (coilin)
- COPS7B (COP9 signalosome subunit 7B)
- CTAGE11P (CTAGE family member 11, pseudogene)
- CTNNAL1 (catenin alpha like 1)
- CYP2A7P1 (cytochrome P450 family 2 subfamily A member 7 pseudogene 1)
- DICER1 (dicer 1, ribonuclease III)
- DMWD (DM1 locus, WD repeat containing)
- DST (dystonin)
- DUSP6 (dual specificity phosphatase 6)
- EIF1AX (eukaryotic translation initiation factor 1A X-linked)
- EMG1 (EMG1 N1-specific pseudouridine methyltransferase)
- EPOR (erythropoietin receptor)
- ETF1 (eukaryotic translation termination factor 1)
- ETV2 (ETS variant transcription factor 2)
- EXT1 (exostosin glycosyltransferase 1)
- FAM234B (family with sequence similarity 234 member B)
- FRZB (frizzled related protein)
- FTSJ1 (FtsJ RNA 2'-O-methyltransferase 1)
- FZR1 (fizzy and cell division cycle 20 related 1)
- GRK6 (G protein-coupled receptor kinase 6)
- GRM1 (glutamate metabotropic receptor 1)
- H2BC8 (H2B clustered histone 8)
- HAX1 (HCLS1 associated protein X-1)
- HBB (hemoglobin subunit beta)
- HNRNPA3 (heterogeneous nuclear ribonucleoprotein A3)
- HOMER2 (homer scaffold protein 2)
- HSP90B1 (heat shock protein 90 beta family member 1)
- HSPG2 (heparan sulfate proteoglycan 2)
- HSPH1 (heat shock protein family H (Hsp110) member 1)
- HTR5A (5-hydroxytryptamine receptor 5A)
- IER3IP1 (immediate early response 3 interacting protein 1)
- IGF1R (insulin like growth factor 1 receptor)
- IGHM (immunoglobulin heavy constant mu)
- IL17RC (interleukin 17 receptor C)
- INF2 (inverted formin 2)
- ING1 (inhibitor of growth family member 1)
- INHBE (inhibin subunit beta E)
- IQSEC3 (IQ motif and Sec7 domain ArfGEF 3)
- ITCH (itchy E3 ubiquitin protein ligase)
- JUN (Jun proto-oncogene, AP-1 transcription factor subunit)
- KAZN (kazrin, periplakin interacting protein)
- KCNK5 (potassium two pore domain channel subfamily K member 5)
- KRAS (KRas proto-oncogene, GTPase)
- LAT2 (linker for activation of T cells family member 2)
- LDB3 (LIM domain binding 3)
- LIPA (lipase A, lysosomal acid type)
- MELK (maternal embryonic leucine zipper kinase)
- MICOS10P1 (MICOS10 pseudogene 1)
- MPC2 (mitochondrial pyruvate carrier 2)
- NFIB (nuclear factor I B)
- NOX4 (NADPH oxidase 4)
- NPEPL1 (aminopeptidase like 1)
- NPHP4 (nephrocystin 4)
- NR2E3 (nuclear receptor subfamily 2 group E member 3)
- NR3C1 (nuclear receptor subfamily 3 group C member 1)
- NR4A2 (nuclear receptor subfamily 4 group A member 2)
- NREP (neuronal regeneration related protein)
- OGFOD1 (2-oxoglutarate and iron dependent oxygenase domain containing 1)
- OR10J1 (olfactory receptor family 10 subfamily J member 1)
- PATJ (PATJ crumbs cell polarity complex component)
- PHGDH (phosphoglycerate dehydrogenase)
- PKLR (pyruvate kinase L/R)
- PKP3 (plakophilin 3)
- POLE2 (DNA polymerase epsilon 2, accessory subunit)
- POLG2 (DNA polymerase gamma 2, accessory subunit)
- POU3F2 (POU class 3 homeobox 2)
- PPFIBP2 (PPFIB scaffold protein 2)
- PPIA (peptidylprolyl isomerase A)
- PPP1R14B (protein phosphatase 1 regulatory inhibitor subunit 14B)
- PRNP (prion protein (Kanno blood group))
- PTK2 (protein tyrosine kinase 2)
- PTMA (prothymosin alpha)
- PVR (PVR cell adhesion molecule)
- RASA1 (RAS p21 protein activator 1)
- REEP4 (receptor accessory protein 4)
- RETREG2 (reticulophagy regulator family member 2)
- RPA1 (replication protein A1)
- RREB1 (ras responsive element binding protein 1)
- RRN3 (RNA polymerase I transcription factor RRN3)
- SNAP25 (synaptosome associated protein 25)
- SPICE1 (spindle and centriole associated protein 1)
- ST8SIA3 (ST8 alpha-N-acetyl-neuraminide alpha-2,8-sialyltransferase 3)
- STIMATE (STIM activating enhancer)
- SUB1 (SUB1 regulator of transcription)
- SYNRG (synergin gamma)
- TAPBPL (TAP binding protein like)
- TBC1D1 (TBC1 domain family member 1)
- TBX10 (T-box transcription factor 10)
- TCF20 (transcription factor 20)
- TFCP2 (transcription factor CP2)
- TM4SF1 (transmembrane 4 L six family member 1)
- TNFSF13 (TNF superfamily member 13)
- UBE2L6 (ubiquitin conjugating enzyme E2 L6)
- ZNF10 (zinc finger protein 10)
- ZNF586 (zinc finger protein 586)

Down-regulated or lower (64):
- AP3S2 (adaptor related protein complex 3 subunit sigma 2)
- BLK (BLK proto-oncogene, Src family tyrosine kinase)
- ERBB2 (erb-b2 receptor tyrosine kinase 2)
- ARAP2 (ArfGAP with RhoGAP domain, ankyrin repeat and PH domain 2)
- AKR1C1 (aldo-keto reductase family 1 member C1)
- GNA11 (G protein subunit alpha 11)
- TNFRSF25 (TNF receptor superfamily member 25)
- AIMP2 (aminoacyl tRNA synthetase complex interacting multifunctional protein 2)
- BUB1 (BUB1 mitotic checkpoint serine/threonine kinase)
- ARHGAP35 (Rho GTPase activating protein 35)
- BCR (BCR activator of RhoGEF and GTPase)
- ARPP19 (cAMP regulated phosphoprotein 19)
- UBE2J1 (ubiquitin conjugating enzyme E2 J1)
- CLCN7 (Cl-/H+ antiporter 7)
- CLDN18 (claudin 18)
- BTBD3 (BTB domain containing 3)
- ASF1B (anti-silencing function 1B histone chaperone)
- IKBKE (inhibitor of nuclear factor kappa B kinase subunit epsilon)
- PCMT1 (protein-L-isoaspartate (D-aspartate) O-methyltransferase)
- DEPDC5 (DEP domain containing 5, GATOR1 subcomplex subunit)
- CD3E (CD3 epsilon subunit of T-cell receptor complex)
- CHRNG (cholinergic receptor nicotinic gamma subunit)
- ST7 (suppression of tumorigenicity 7)
- DSP (desmoplakin)
- RECK (reversion inducing cysteine rich protein with kazal motifs)
- ASMTL-AS1 (ASMTL antisense RNA 1)
- ASMT (acetylserotonin O-methyltransferase)
- BMP3 (bone morphogenetic protein 3)
- DNAJC9 (DnaJ heat shock protein family (Hsp40) member C9)
- ARL6IP4 (ARF like GTPase 6 interacting protein 4)
- ATP6V0C (ATPase H+ transporting V0 subunit c)
- DFFB (DNA fragmentation factor subunit beta)
- ZNF821 (zinc finger protein 821)
- BBS7 (Bardet-Biedl syndrome 7)
- PTPN22 (protein tyrosine phosphatase non-receptor type 22)
- CEP83 (centrosomal protein 83)
- CCDC81 (coiled-coil domain containing 81)
- FGA (fibrinogen alpha chain)
- DPM3 (dolichyl-phosphate mannosyltransferase subunit 3, regulatory)
- ARHGAP25 (Rho GTPase activating protein 25)
- ELK4 (ETS transcription factor ELK4)
- GPD2 (glycerol-3-phosphate dehydrogenase 2)
- ACBD3 (acyl-CoA binding domain containing 3)
- HRH3 (histamine receptor H3)
- GATA3 (GATA binding protein 3)
- ARHGEF6 (Rac/Cdc42 guanine nucleotide exchange factor 6)
- DHRS2 (dehydrogenase/reductase 2)
- CHD3 (chromodomain helicase DNA binding protein 3)
- REX1BD (required for excision 1-B domain containing)
- PPP1R17 (protein phosphatase 1 regulatory subunit 17)
- ARID1A (AT-rich interaction domain 1A)
- CHD7 (chromodomain helicase DNA binding protein 7)
- FXYD5 (FXYD domain containing ion transport regulator 5)
- ACO2 (aconitase 2)
- DNAJC16 (DnaJ heat shock protein family (Hsp40) member C16)
- LINC00574 (long independently transcribed non-coding RNA 574)
- MAGEB2 (MAGE family member B2)
- NUS1P3 (NUS1 pseudogene 3)
- PPP2R3C (protein phosphatase 2 regulatory subunit B''gamma)
- GPX1 (glutathione peroxidase 1)
- APPBP2 (amyloid beta precursor protein binding protein 2)
- EGR4 (early growth response 4)
- MMP2 (matrix metallopeptidase 2)
- GPRASP3 (G protein-coupled receptor associated sorting protein family member 3)
